# levonorgestrel-3708

Organism: Homo sapiens
Source: Enrichr library Old CMAP
Set type: genes differentially expressed after treatment with a drug or compound
Resource: http://www.broadinstitute.org/cmap/

Up-regulated or higher (100):
AAGAB ADAM22 ADD2 ADGRL3 AGFG2 AMPH AP2B1 APOL6 APP ARNT2 ATF6B BBC3 BCL6 BMP10 CA8 CBLC CCPG1 CD7 CEMIP CEND1 CHRNG CLDN10 CNTFR CRTC1 CSF1
DLC1 DMBT1 DMRT1 DNAJB12 DNAJC16 EGFR EGR1 EPHA5 ERC2 FBXL18 FHL3 FOSB FUT4 GGT1 GJA9 GPNMB H3C11 HEXA HSF1 HSPB6 IGL IGLJ3 INSL4 ITGA8 ITPR3
KCNJ2 KCNJ5 LAT2 LOC100287008 LOX MAPRE2 MDM2 MED20 MEF2D MINDY1 MMP14 MPL NF1 NPM3 NRP1 NTF3 PADI2 PALM PEX26 PLA2G3 PLCG1 PML POU2F2 PRB1 PTCRA
PVT1 RABEP1 RALGDS RBFOX1 REPS1 RNF146 RNF17 RUNX1 SEMA5A SLC2A11 SLC49A3 SPTBN1 SUV39H2 TAF1 TAF15 TMED9 TP53I11 TPP1 TTC21B TUBA3C UCHL1 VAC14 VPS9D1 ZNF287 ZNF471

Down-regulated or lower (100):
GLDC, RALGPS2, CIAO3, NPIPB3, SPANXC, SLC22A14, CEP41, FGL1, NABP1, EPN3, TLR2, ATAD5, ARPIN, NPHP1, ZNF516, KLF3, IFI6, TMEM74B, SEMA4D, MICAL1, SLITRK5, MARK1, ECM1, ADTRP, ANKH,
H4C4, TICAM1, SLC46A3, MXRA8, ETV6, PODXL2, ZNF74, ZNF862, PLAC8, FLCN, SIRAL2, NUDT13, ZNF671, H2BC14, NPFFR1, RNF122, SKI, MTA2, MARCHF3, CYB5R2, GLB1L, IDI2-AS1, PTPRS, CD68, TAOK1,
IFT22, H1-3, LOC100289563, TAF1C, AK5, CDKL3, SETD1A, PACS1, PRICKLE3, PAK3, KCNJ12, GIT1, CPA4, FZD8, ZNF160, TNFSF12, EPN1, OPA3, ZNF574, NTSR1, SCEL, DNM3, ANP32A-IT1, CDH19, SLC9A7,
HS1BP3, SECISBP2, EXD3, RNF125, KIAA0232, IQSEC2, CYBRD1, IGFLR1, CDON, TMEM121, KCNMB3, ZNF749, LOC100286895, CYP1A1, ZNF446, HOXB2, GTF2A1, TRAPPC14, CYP27A1, ANKRD2, USP6, ZNF268, GUSBP3, SLC68A1, TBKBP1
